Hydroxyurea-400 mg/kg in Saline-Rat-Liver-1d
Rattus norvegicus, Enrichr library DrugMatrix

Set type: genes differentially expressed in rat or human cells and tissues after a compound
Resource: https://ntp.niehs.nih.gov/drugmatrix/

Up-regulated or higher (379):
Eif4ebp1, Lsr, Serpina3n, Nr1h3, Mapk14, Plg, Dhrs1, Npc2, Atp5mc1, Pola2, Chrna1, Gabarap, Arf5, Zp3, Khk, Apoc1, Uox, Nme2, Agt, Rpl10a, Cpn1, Ap2m1, Itih4, Slc7a9, Dpf1,
Adra1b, Asgr2, Psmc4, Col5a3, Hp, Mbd3, Gpr176, Aspg, Sec11a, Gabrr3, Cuta, Tmbim6, Net1, Proc, Ccr5, Comt, S100b, Tln2, C4bpa, Dnajc3, Pabir1, Ephx1, Fkbp1a, Pld2, Ugt2b15,
Anapc2, Stmp1, Emc3, Pebp1, Hoga1, Map2k5, Adh1c, Mat1a, Pcp4l1, Masp2, Hexa, Pla1a, Ubl4a, Rps11, Pirb, Hal, Atp6v1c1, Akap4, Slc10a1, Rcl1, Smad5, Abcc6, Mgmt, Pnck, Zfp787,
Copb2, Sparc, Stard10, Psmb3, Dao, Inpp5d, Cenpi, Ndufb7, Acsl1, Ang, Serpina3m, Rbm25l1, Pmvk, Amacr, Mgst1, C3, Psme1, Serpina10, Tmem14c, Anapc11, Msmo1, Decr1, Atp5f1d, Strn4, Vps33b,
Osgin1, Pgls, Pnp, Ppp3cb, Lrp1, Ces1c, Iah1, Creg1, Lage3, Tnfsf12, Itm2c, Ptpn7, Abhd14b, Alb, Apoa1, Ghdc, Sdc2, Mtarc1, Ace, Clu, Serpind1, Mrps5, Tm4sf4, Rps20, Rpl39,
Pkd2, Ahcy, Apc, Tuba1b, Atp5mc2, Cisd3, Nrbp2, Tmt1a, Wbp2, Mrps12, Adam10, Cyp4f6, Cpb2, Furin, Slc22a7, Ndufb8, Cd63, Plec, Eef2, Ncoa3, Cox7b, Macrod1, Arhgap8, Txn1, Eef1b2,
Slc27a2, Rps19, Hmox1, Cpt1a, Kcna2, Urah, Fcgrt, Psmd3, Cyp2c6, Lamtor1, Ftcd, Cxcl1, Aanat, Mbl1, Acaa1b, Baat, Ppm1f, Arrdc1, Gnmt, Ube2b, Dcxr, Syt11, Ccng1, Id3, Clec4f,
Azgp1, Ssna1, Timm13, Akr1d1, Hand1, Hadhb, Gpx3, Leng9, Tmem176a, Bsg, Scarb1, Use1, Slpi, Fth1, Adra2b, Sigmar1, Sgta, Cdc42, Eci3, Lamp1, Rab17, Phlda3, Plau, B3gnt7, Capn9,
Or7a38e, Timm23, Pgrmc1, Ibsp, Ece1, Klkb1, Rack1, Cops9, Sult1b1, Mpst, Cd302, Slc6a18, Adora1, Cldn3, Ak3, Grm7, Vapb, Wfdc2, Fabp7, Gjb1, A2m, Eif2s1, Cyp17a1, Mecp2, Isyna1,
Rai14, Rrp7a, Atp6v0b, Asic3, Cckar, Hcfc1r1, Nrbp1, Micu2, Abtb2, Chrnb1, Pth2r, Rnd2, Stmn1, Serpina11, Mvk, Tnf, Odc1, Rpl6, Fh, Sult2a1, Tpt1, Nradd, Stat3, Atp7b, Thpol1,
C13h1orf115, Hsd17b10, Apoa5, Rrad, Slc37a4, Pxmp2, Numb, Slc25a20, Bacc1, Dohh, Pgap6, Pgam1, Trnt1, Apoe, Dctpp1, Ap2b1, Kynu, Ccs, Grem1, Fmo1, Nipsnap1, Swi5, Ndufs2, Acads, C9,
Hsd17b2, Marf1, Pom121, Rps10, Slc2a2, Arhgef7, Mgat1, Perp, Acadvl, Rps15, Serf2, Scaf11, Gmppa, Rpl32, Ubqln1, Spon2, Nedd8, Pdia4, Lcat, Idi1, Pdia3, Slc6a11, Ppp1ca, Psme3ip1, Hspb3,
Polr2i, Gatad2b, Ypel3, Apobec1, Unc5a, Glmp, Hpn, Il10ra, Ephx2, Fbp1, Cox7a2l, Apcs, Vps51, Katnbl1, Sumo3, Cth, Mif, Ptgis, Msrb1, Erp29, Tpsb2, Aox1, Tff3, Gne, Puf60,
Rab29, Pemt, Rpl18, Cfi, Nfib, Pkn3, Dusp3, Rnf5, Vps29, Sdf2l1, P4hb, C5h1orf50, Slc17a5, Tst, Ctsd, Vtn, Prxl2b, Gstt3, Ndufs7, Asgr1, Tmem205, Peli1, Smco4, Tnfrsf11b, Cdo1,
Arg1, Atad2, Mcpt1, Rnf10, Sirt5, Itih3, Orm1, Sod1, Col18a1, Bloc1s2, Gfra3, Fgb, Eef1g, Pold4, Pianp, Naxe, Isg20l1, P2rx2, Palmd, Pcyt1a, Trir, Myd88, Acta2, Gdf15, Psmb7,
Shmt2, Prodh2, Serping1, Slc22a12

Down-regulated or lower (221):
Aadac, Aadat, Abcb11, Acaa2, Acadm, Acly, Acsl4, Adi1, Adora3, Auh, Akr1a1, Akr1c14, Alad, Alas2, Aldh3a2, Aldh6a1, Ammecr1l, Ankrd13c, Apoo, Aqp5, Arf4, Arhgef28, Tat, Atp5f1a, Atp6ap2,
Avpr1a, Bckdhb, Bkgd, C17h6orf62-ps1, C1qbp, C2, Ca3, Carhsp1, Cavin3, Ccdc47, Ccl6, Cd74, Cdc50a, Cdh1, Cdv3l1, Cept1, Chmp5, Cisd1, Clp1, Clpx, Cmbl, Cp, Crem, Cul3, Cxcl12,
Cxxc5, Cyp1a2, Cyp2a2, Cyp2c11, Cyp2c22, Cyp2e1, Cyp3a18, Cyp3a23-3a1, Cyp7a1, Dab2ip, Ddc, Dhtkd1, Diaph1, Dnaja2, Dpyd, Dstn, Dync1i2, Egfr, Esd, Ethe1, Fabp1, Fads1, Fads2, Fam98a, Fasn,
Fetub, Fndc3a, Fst, G0s2, G6pc1, Gamt, Gars1, Gbe1, Gc, Gclc, Glod5, Glul, Gnpnat1, Gstm1, Gsta3, Hacl1, Hadh, Hao2, HIAT1, Hibadh, Hmga2, Hmgn1, Hnrnpk, Hnrnpm, HSD3B, Hspa5,
Hspe1, Inhbe, Insig2, Kank1, Kdelr2, Kmo, Ldha, Ldhal1, Lhpp, LOC120101643, Mal2, Maob, Marchf6, Marveld1, Mdh2, Me1, Mgat4b, Mogs, Mrfap1, Mrpl15, Mrpl16, Mrps23, Mrps7, Napa, Nfe2l2,
Nipsnap3a, Nlgn2, Nr1h4, Nrep, Pacc1, Pah, Papolb, Papss2, Pcbp1, Pck1, Pecr, Pgcka1, Phb2, Pigr, Plpbp, Pon2, Popdc2, Ppa1, Ppie, Ppp1cb, Ppp1r3c, Prph, Psma4, Psma5, Psme2,
Pyroxd2, Rab5if, Rad23b, Rbis, Rbp1, Retsat, RGD1564906, RGD1565157, Rida, Rnase4, Rpl10, Rpl12, Rpl23, Rps17, Rps3a, Rps6, Rps8, Rsl1d1, Sar1b, Sc5d, Sdhb, Sec23b, Secisbp2l, Selenof, Selenop,
Serp1, Serpina3c, Sert1, Sf3b2, Shfl, Slc22a18, Slc25a25, Slc39a8, Smim14, Son, Spcs3, Spp2, Srd5a1, St3gal6, Stac3, Stt3b, Sub1, SULT1C1, Sypl1, Tacr1, Tars1, Tent2, Tfrc, Tm9sf2, Tmed2,
Tmed7, Tmed9, Tmem150a, Trappc13, Tsku, Tubb4b, Uba2, Ubl3, Ugdh, Ugp2, Upb1, Uqcrc2, Usp47, Vdac3, Vegfa, Wbp1l, Xpo7, Yipf5, Zfand6, Zfp36l1
